Organism: Homo sapiens
Source: Harmonizome dataset LINCS L1000 CMAP Chemical Perturbation Consensus Signatures
Set type: small molecule perturbation
Association: gene-small molecule associations by differential expression of gene following small molecule perturbation
Measurement: gene expression by L1000 assay

Increased expression (240):
ARHGAP1, MAN2B2, TECPR2, MDC1, ARFGAP2, CDC16, DROSHA, R3HDM1, TAP1, ZNF142, TAPBP, PAIP2B, RBM6, AGO1, CNOT1, ZFYVE26, CASC3, XRCC1, ZEB2, HDLBP, ZNF304, TRAFD1, PITRM1, MAP2K5, TMEM109,
KAT7, APOL2, ADD1, ADRA2A, FOXJ3, NLRX1, PIK3CD, SOHLH2, SLC48A1, FASLG, KHDRBS1, TTLL5, EGFL6, HSPA1L, FBLN1, ZBTB39, ZFP64, FAM111A, GOLGA3, POLA1, CTNNBL1, P2RY14, TRIP12, WNT4, NSD2,
FOXJ2, EXOSC10, SMARCAL1, ZBTB3, JADE3, ZNF629, COL14A1, WNK1, BABAM2, PARN, FYCO1, PHLDB1, WARS1, ZMIZ2, VPS37C, ECPAS, OMD, THADA, ZNF592, FAM193A, PDZRN4, CLSTN1, GCN1, WFS1, TRANK1,
SGPL1, EPHX3, ZMYM3, GZMB, LAMP1, ADAR, QRICH1, ZC3HAV1, SSRP1, ZHX2, TMEM127, ATG13, PRELP, CTPS2, SF3B3, ZNF257, PIK3CB, CREBBP, SIK3, GOLGA1, F11R, CNDP2, UBA1, LETM1, DHX57,
CILP, RUNX1T1, SCAMP3, MARCHF8, CNP, HNRNPU, GYG2, DCTN1, IL18R1, UBE2Z, EHMT2, ZBED1, ALMS1, YY1AP1, PAAF1, SCUBE2, TRIM68, DDX42, CRTC3, UBAP2, NOL9, RBM10, UNC119B, ZNF236, ZBTB40,
SIDT2, CKAP5, H2BC12, YLPM1, ESYT1, CHD7, CSTPP1, PLAGL2, PARP16, VAV3, CORIN, MAGEB3, PABPC4, AHNAK2, ATIC, ZNF672, KIAA0232, TMEM97, RANBP3, SRPRA, CNOT4, EZH1, LARP1, TBC1D5, TBL1X,
NEO1, PABPC3, PRDX6, CTRL, EXT2, HNRNPUL1, ZNF552, KIF13B, NF2, NAA60, EPRS1, TMEM164, SERINC3, SETDB1, RPA1, ACTR1A, FHOD3, NOTCH2, AARS1, DYNC1H1, PHF21A, TPP1, IQGAP1, EIF4EBP2, NXPE3,
AACS, TLR3, TXLNA, PPP1R7, MTCH1, RUSC1, PALM, ANXA11, DGS2, GON4L, NRDC, AMPH, DNAJC13, ZNF813, GREB1, HERC2, EPM2A, MAP4, TNN, CRY2, GNRH1, VPS33A, SATB2, PIM2, BTN3A2,
IGHMBP2, MYO1D, IRF4, BCL2L13, MYCL, TRIM26, IK, PSIP1, VPS35, RAI2, SSH3, GPR143, FAXDC2, SLC2A8, ZNF34, ASAH1, NSD1, MBOAT2, PGR, RPAP1, BRAP, SETD1B, DHX30, FAAH, UBE4B,
ZC3H4, PPM1H, RETREG2, WWP1, CELA2B, AATF, TRAPPC12, SF3A1, FOCAD, EPB41L3, LARS2, HDAC4, SYNRG, RERE, HNRNPD

Decreased expression (144):
PEPD PPP4C BET1L CAV2 TIMM17A MAGOH BAALC RAB31 PCDHGA10 ZNF669 G0S2 CIAO2B CCNC NEAT1 FGF14 PPFIA4 TAF1 CORO2A SNRPN TIPRL SPTSSA SLC27A5 NIP7 RIOX2 CAPZA2
PPP1CB CALD1 MTMR6 LYRM2 CD52 ADK SRP9 BCAP29 SDC2 SRGN CCDC68 TPM4 VASP SPEG SMAD5 ZFP36 NAA15 ADAM9 CLDN18 SELENOF POU3F2 TSPAN5 OAT PHKG1 SDHAF3
PRELID3B XPNPEP3 ARSJ CACNB4 SASH3 IFNGR1 RSL24D1 ACTG2 ZC3H15 ISG20L2 SKP1 GTF2H3 FOXI1 ZNF12 GSR MPC2 ADAM15 PDP1 TFAM ENG SCN2A APOC1 PPP2R5B AGFG2 SNRPD1
PCGF1 DSTN PLEKHO1 IGFBP3 TCEAL9 DDX51 APOC2 SIRT4 SPINK2 ANG DIS3 TM4SF4 ARHGAP12 KCTD20 RHBG TRIM31 PAX7 ARMCX3 SMG1 DPF3 LAMTOR5 SSX2IP GABRD LSM12 SGCE
NDUFAB1 MED28 NDRG2 TFAP2B SOSTDC1 KCNC1 GNA11 NRN1 PPARA N4BP2L1 FPGS CD58 CDH11 FCER2 CHMP5 FRMD8 AHDC1 AKAP6 DDX47 PROX1 XRCC2 PRKAG2 MTTP ZNF343 AVPR1A
SRSF10 TMEM106B CACNG2 ITGA2 ADORA2B KLHDC3 FLCN GINS4 PTGS2 VPS37B SNCB TFF2 GRB2 ARL5A SEC14L2 APOE CCNH SLC4A7 CTBS

Set: BRD-K84716908
